CPC006 PC3 24H-glyburide-10.0
Homo sapiens, Enrichr library LINCS L1000 Chem Pert

Set type: genes differentially expressed after treatment with a drug or compound
Resource: https://clue.io/

Up-regulated or higher (16):
- XK (X-linked Kx blood group antigen, Kell and VPS13A binding protein)
- PTK2B (protein tyrosine kinase 2 beta)
- HLF (HLF transcription factor, PAR bZIP family member)
- BMP3 (bone morphogenetic protein 3)
- ST3GAL6 (ST3 beta-galactoside alpha-2,3-sialyltransferase 6)
- CCHCR1 (coiled-coil alpha-helical rod protein 1)
- DNASE1L1 (deoxyribonuclease 1 like 1)
- ATF1 (activating transcription factor 1)
- ATP6V1E1 (ATPase H+ transporting V1 subunit E1)
- HSPG2 (heparan sulfate proteoglycan 2)
- SMNDC1 (survival motor neuron domain containing 1)
- MYLK (myosin light chain kinase)
- PIP4K2C (phosphatidylinositol-5-phosphate 4-kinase type 2 gamma)
- HOMER2 (homer scaffold protein 2)
- HLTF (helicase like transcription factor)
- BMP15 (bone morphogenetic protein 15)

Down-regulated or lower (16):
- NPR1 (natriuretic peptide receptor 1)
- CASP6 (caspase 6)
- AP3D1 (adaptor related protein complex 3 subunit delta 1)
- BHLHE40 (basic helix-loop-helix family member e40)
- TRIM2 (tripartite motif containing 2)
- CCDC30 (coiled-coil domain containing 30)
- ZNF586 (zinc finger protein 586)
- CNOT7 (CCR4-NOT transcription complex subunit 7)
- AMACR (alpha-methylacyl-CoA racemase)
- CHD8 (chromodomain helicase DNA binding protein 8)
- OLFML2B (olfactomedin like 2B)
- GRM1 (glutamate metabotropic receptor 1)
- ATP6V0A1 (ATPase H+ transporting V0 subunit a1)
- C6orf47 (chromosome 6 open reading frame 47)
- ASAH1 (N-acylsphingosine amidohydrolase 1)
- RECK (reversion inducing cysteine rich protein with kazal motifs)
